Organism: Homo sapiens
Source: Harmonizome dataset CMAP Signatures of Differentially Expressed Genes for Small Molecules
Set type: small molecule perturbation
Association: gene-small molecule associations by differential expression of gene following small molecule perturbation
Measurement: gene expression by microarray

Increased expression (99):
- ACAA2 (acetyl-CoA acyltransferase 2)
- ACADS (acyl-CoA dehydrogenase short chain)
- ADORA1 (adenosine A1 receptor)
- AKR1B1 (aldo-keto reductase family 1 member B)
- AP1G2 (adaptor related protein complex 1 subunit gamma 2)
- ARHGAP24 (Rho GTPase activating protein 24)
- ARL4C (ARF like GTPase 4C)
- AVPR1B (arginine vasopressin receptor 1B)
- BMERB1 (bMERB domain containing 1)
- CCNF (cyclin F)
- CEP83 (centrosomal protein 83)
- CLCN2 (chloride voltage-gated channel 2)
- CLN5 (CLN5 lysosomal BMP synthase)
- COIL (coilin)
- CSNK1G2 (casein kinase 1 gamma 2)
- CTRC (chymotrypsin C)
- DCUN1D2 (defective in cullin neddylation 1 domain containing 2)
- DECR2 (2,4-dienoyl-CoA reductase 2)
- DEF8 (differentially expressed in FDCP 8 homolog)
- DELE1 (DAP3 binding cell death enhancer 1)
- DUSP6 (dual specificity phosphatase 6)
- DXO (decapping exoribonuclease)
- EHMT2 (euchromatic histone lysine methyltransferase 2)
- ENDOG (endonuclease G)
- EPHB4 (EPH receptor B4)
- EPS8L1 (EPS8 signaling adaptor L1)
- EXOC3 (exocyst complex component 3)
- F2RL1 (F2R like trypsin receptor 1)
- GFER (growth factor, augmenter of liver regeneration)
- GFOD2 (Gfo/Idh/MocA-like oxidoreductase domain containing 2)
- GPRASP3 (G protein-coupled receptor associated sorting protein family member 3)
- GREM1 (gremlin 1, DAN family BMP antagonist)
- GRK5 (G protein-coupled receptor kinase 5)
- H4C5 (H4 clustered histone 5)
- HHEX (hematopoietically expressed homeobox)
- HIF1AN (hypoxia inducible factor 1 subunit alpha inhibitor)
- ICAM1 (intercellular adhesion molecule 1)
- IGFBP5 (insulin like growth factor binding protein 5)
- IKZF1 (IKAROS family zinc finger 1)
- IL11 (interleukin 11)
- KIAA0930 (KIAA0930)
- KLF12 (KLF transcription factor 12)
- KLHL24 (kelch like family member 24)
- LETM1 (leucine zipper and EF-hand containing transmembrane protein 1)
- MED12 (mediator complex subunit 12)
- MMS19 (MMS19 cytosolic iron-sulfur assembly component)
- MPP2 (MAGUK p55 scaffold protein 2)
- MTF1 (metal regulatory transcription factor 1)
- MUC1 (mucin 1, cell surface associated)
- MYO15B (myosin XVB)
- MZF1 (myeloid zinc finger 1)
- NBAS (NBAS subunit of NRZ tethering complex)
- NCAPH2 (non-SMC condensin II complex subunit H2)
- NFATC3 (nuclear factor of activated T cells 3)
- NFIC (nuclear factor I C)
- NIPAL3 (NIPA like domain containing 3)
- NSUN5P2 (NSUN5 pseudogene 2)
- OSGEPL1 (O-sialoglycoprotein endopeptidase like 1)
- OTUD3 (OTU deubiquitinase 3)
- PADI2 (peptidyl arginine deiminase 2)
- PATZ1 (POZ/BTB and AT hook containing zinc finger 1)
- PCBP2 (poly(rC) binding protein 2)
- PCDHGB5 (protocadherin gamma subfamily B, 5)
- PLPPR2 (phospholipid phosphatase related 2)
- PPP1R26 (protein phosphatase 1 regulatory subunit 26)
- PRDM14 (PR/SET domain 14)
- PSMD11 (proteasome 26S subunit, non-ATPase 11)
- PTGDS (prostaglandin D2 synthase)
- PYGB (glycogen phosphorylase B)
- REN (renin)
- RHOT2 (ras homolog family member T2)
- RMND5B (required for meiotic nuclear division 5 homolog B)
- RPH3AL (rabphilin 3A like (without C2 domains))
- RTEL1 (regulator of telomere elongation helicase 1)
- SCAMP1 (secretory carrier membrane protein 1)
- SDC3 (syndecan 3)
- SH2D1A (SH2 domain containing 1A)
- SIRAL2 (SIR2 antiphage like 2)
- SLAMF8 (SLAM family member 8)
- SLC12A4 (solute carrier family 12 member 4)
- SLC25A23 (solute carrier family 25 member 23)
- SLC4A7 (solute carrier family 4 member 7)
- SLC6A3 (solute carrier family 6 member 3)
- SRCAP (Snf2 related CREBBP activator protein)
- STAB1 (stabilin 1)
- STARD5 (StAR related lipid transfer domain containing 5)
- TCF20 (transcription factor 20)
- TEDC2 (tubulin epsilon and delta complex 2)
- TGFBRAP1 (transforming growth factor beta receptor associated protein 1)
- TMPO (thymopoietin)
- TMT1A (thiol methyltransferase 1A)
- TNFRSF10B (TNF receptor superfamily member 10b)
- TRIM29 (tripartite motif containing 29)
- TRIP11 (thyroid hormone receptor interactor 11)
- TSKU (tsukushi, small leucine rich proteoglycan)
- U2AF2 (U2 small nuclear RNA auxiliary factor 2)
- USE1 (unconventional SNARE in the ER 1)
- ZNF335 (zinc finger protein 335)
- ZNF609 (zinc finger protein 609)

Decreased expression (100):
- ACAP2 (ArfGAP with coiled-coil, ankyrin repeat and PH domains 2)
- ACTL6A (actin like 6A)
- AMOTL2 (angiomotin like 2)
- ANKRD46 (ankyrin repeat domain 46)
- APIP (APAF1 interacting protein)
- APOBEC3C (apolipoprotein B mRNA editing enzyme catalytic subunit 3C)
- APPL1 (adaptor protein, phosphotyrosine interacting with PH domain and leucine zipper 1)
- ARGLU1 (arginine and glutamate rich 1)
- ATF1 (activating transcription factor 1)
- BAP1 (BRCA1 associated deubiquitinase 1)
- BCL10 (BCL10 immune signaling adaptor)
- CEP72 (centrosomal protein 72)
- CERT1 (ceramide transporter 1)
- CHST11 (carbohydrate sulfotransferase 11)
- CHUK (component of inhibitor of nuclear factor kappa B kinase complex)
- CISH (cytokine inducible SH2 containing protein)
- CPOX (coproporphyrinogen oxidase)
- CROT (carnitine O-octanoyltransferase)
- CRY1 (cryptochrome circadian regulator 1)
- DAP (death associated protein)
- DBF4 (DBF4-CDC7 kinase regulatory subunit)
- DENND1B (DENN domain containing 1B)
- DNAJA2 (DnaJ heat shock protein family (Hsp40) member A2)
- DNAJC24 (DnaJ heat shock protein family (Hsp40) member C24)
- DOCK1 (dedicator of cytokinesis 1)
- DSN1 (DSN1 component of MIS12 kinetochore complex)
- DYNLT3 (dynein light chain Tctex-type 3)
- E2F8 (E2F transcription factor 8)
- ENTPD3 (ectonucleoside triphosphate diphosphohydrolase 3)
- ERBIN (erbb2 interacting protein)
- ERO1A (endoplasmic reticulum oxidoreductase 1 alpha)
- FABP5 (fatty acid binding protein 5)
- FBXO5 (F-box protein 5)
- FPGS (folylpolyglutamate synthase)
- GALNT6 (polypeptide N-acetylgalactosaminyltransferase 6)
- GNAI1 (G protein subunit alpha i1)
- HACD2 (3-hydroxyacyl-CoA dehydratase 2)
- ITGAV (integrin subunit alpha V)
- KIAA0753 (KIAA0753)
- KIF20B (kinesin family member 20B)
- KLF10 (KLF transcription factor 10)
- KRCC1 (lysine rich coiled-coil 1)
- LINC00339 (long independently transcribed non-coding RNA 339)
- LYRM2 (LYR motif containing 2)
- MAD2L1 (mitotic arrest deficient 2 like 1)
- MCM10 (minichromosome maintenance 10 replication initiation factor)
- MED17 (mediator complex subunit 17)
- MED23 (mediator complex subunit 23)
- NAA16 (N-alpha-acetyltransferase 16, NatA auxiliary subunit)
- NAA40 (N-alpha-acetyltransferase 40, NatD catalytic subunit)
- NECAP1 (NECAP endocytosis associated 1)
- NEMF (nuclear export mediator factor)
- NHEJ1 (non-homologous end joining factor 1)
- OGFRL1 (opioid growth factor receptor like 1)
- PARG (poly(ADP-ribose) glycohydrolase)
- PCOLCE2 (procollagen C-endopeptidase enhancer 2)
- PLEKHA1 (pleckstrin homology domain containing A1)
- PLK2 (polo like kinase 2)
- POLR1G (RNA polymerase I subunit G)
- POTEKP (POTE ankyrin domain family member K, pseudogene)
- PPDPF (pancreatic progenitor cell differentiation and proliferation factor)
- PUS7 (pseudouridine synthase 7)
- RALA (RAS like proto-oncogene A)
- RPL23AP7 (ribosomal protein L23a pseudogene 7)
- RRN3 (RNA polymerase I transcription factor RRN3)
- SACM1L (SAC1 like phosphatidylinositide phosphatase)
- SERINC5 (serine incorporator 5)
- SHCBP1 (SHC binding and spindle associated 1)
- SHOC2 (SHOC2 leucine rich repeat scaffold protein)
- SLC25A24 (solute carrier family 25 member 24)
- SLC25A32 (solute carrier family 25 member 32)
- SLC35A1 (solute carrier family 35 member A1)
- SLC4A2 (solute carrier family 4 member 2)
- SLC5A6 (solute carrier family 5 member 6)
- SMARCAL1 (SNF2 related chromatin remodeling annealing helicase 1)
- SPAG1 (sperm associated antigen 1)
- SPG11 (SPG11 vesicle trafficking associated, spatacsin)
- SRBD1 (S1 RNA binding domain 1)
- TAB2 (TGF-beta activated kinase 1 (MAP3K7) binding protein 2)
- TAF1A (TATA-box binding protein associated factor, RNA polymerase I subunit A)
- TBPL1 (TATA-box binding protein like 1)
- TBX3 (T-box transcription factor 3)
- TFB2M (transcription factor B2, mitochondrial)
- TMEM168 (transmembrane protein 168)
- TMEM184B (transmembrane protein 184B)
- TRHDE (thyrotropin releasing hormone degrading enzyme)
- TRIM58 (tripartite motif containing 58)
- TRMT11 (tRNA methyltransferase 11)
- TSPYL4 (TSPY like 4)
- TUBA3D (tubulin alpha 3d)
- UBA5 (ubiquitin like modifier activating enzyme 5)
- UBE4A (ubiquitination factor E4A)
- UGDH (UDP-glucose 6-dehydrogenase)
- URB2 (URB2 ribosome biogenesis homolog)
- USP6 (ubiquitin specific peptidase 6)
- USP8 (ubiquitin specific peptidase 8)
- VASP (vasodilator stimulated phosphoprotein)
- WASF1 (WASP family member 1)
- ZNF217 (zinc finger protein 217)
- ZNF611 (zinc finger protein 611)

Gene list: dipyridamole-1934
